Gene set: LJP006 MCF10A 3H-AZD-5438-1.11
Species: Homo sapiens
Database: Enrichr library LINCS L1000 Chem Pert
Set type: genes differentially expressed after treatment with a drug or compound
Resource: https://clue.io/

Up-regulated or higher (62):
- EEF1A2 (eukaryotic translation elongation factor 1 alpha 2)
- TNNC2 (troponin C2, fast skeletal type)
- SEPTIN9 (septin 9)
- SUB1 (SUB1 regulator of transcription)
- GATA3 (GATA binding protein 3)
- PRKCQ (protein kinase C theta)
- KRT19 (keratin 19)
- DNAJC12 (DnaJ heat shock protein family (Hsp40) member C12)
- CALB1 (calbindin 1)
- PMP22 (peripheral myelin protein 22)
- IL32 (interleukin 32)
- PRR7 (proline rich 7, synaptic)
- CXCL8 (C-X-C motif chemokine ligand 8)
- COMP (cartilage oligomeric matrix protein)
- ALDH1A2 (aldehyde dehydrogenase 1 family member A2)
- AREG (amphiregulin)
- QPCT (glutaminyl-peptide cyclotransferase)
- SLC39A6 (solute carrier family 39 member 6)
- SSR3 (signal sequence receptor subunit 3)
- CDH1 (cadherin 1)
- MLF1 (myeloid leukemia factor 1)
- MRPS30 (mitochondrial ribosomal protein S30)
- ECM1 (extracellular matrix protein 1)
- WFDC2 (WAP four-disulfide core domain 2)
- MLPH (melanophilin)
- TNNC1 (troponin C1, slow skeletal and cardiac type)
- CPB1 (carboxypeptidase B1)
- C3 (complement C3)
- AGR2 (anterior gradient 2, protein disulphide isomerase family member)
- DUSP4 (dual specificity phosphatase 4)
- KRT18 (keratin 18)
- MUC5B (mucin 5B, oligomeric mucus/gel-forming)
- SPINK2 (serine peptidase inhibitor Kazal type 2)
- LXN (latexin)
- CD34 (CD34 molecule)
- PECAM1 (platelet and endothelial cell adhesion molecule 1)
- PCSK1 (proprotein convertase subtilisin/kexin type 1)
- KLF4 (KLF transcription factor 4)
- ACKR3 (atypical chemokine receptor 3)
- CLEC3B (C-type lectin domain family 3 member B)
- LYPLA1 (lysophospholipase 1)
- SLC39A4 (solute carrier family 39 member 4)
- PODXL (podocalyxin like)
- ACAA1 (acetyl-CoA acyltransferase 1)
- KRT23 (keratin 23)
- PRAME (PRAME nuclear receptor transcriptional regulator)
- TICAM1 (TIR domain containing adaptor molecule 1)
- ATP5F1E (ATP synthase F1 subunit epsilon)
- NTS (neurotensin)
- PROM1 (prominin 1)
- MAP7 (microtubule associated protein 7)
- FBLN5 (fibulin 5)
- PRKCH (protein kinase C eta)
- ASCL1 (achaete-scute family bHLH transcription factor 1)
- TSPAN13 (tetraspanin 13)
- SIK1 (salt inducible kinase 1)
- DLK1 (delta like non-canonical Notch ligand 1)
- CFB (complement factor B)
- TFF3 (trefoil factor 3)
- EIF2S3 (eukaryotic translation initiation factor 2 subunit gamma)
- SOX9 (SRY-box transcription factor 9)
- TFF1 (trefoil factor 1)

Down-regulated or lower (61):
- ADRB2 (adrenoceptor beta 2)
- AFF1 (ALF transcription elongation factor 1)
- AKAP12 (A-kinase anchoring protein 12)
- ASPM (assembly factor for spindle microtubules)
- AURKA (aurora kinase A)
- BCL7B (BAF chromatin remodeling complex subunit BCL7B)
- BPGM (bisphosphoglycerate mutase)
- BTG1 (BTG anti-proliferation factor 1)
- BTG2 (BTG anti-proliferation factor 2)
- BUB1B (BUB1 mitotic checkpoint serine/threonine kinase B)
- C7 (complement C7)
- CADM1 (cell adhesion molecule 1)
- CAV1 (caveolin 1)
- CAV2 (caveolin 2)
- CCNF (cyclin F)
- CCNG2 (cyclin G2)
- CDCA4 (cell division cycle associated 4)
- CDCA8 (cell division cycle associated 8)
- CDK14 (cyclin dependent kinase 14)
- CENPE (centromere protein E)
- CENPF (centromere protein F)
- CIAO3 (cytosolic iron-sulfur assembly component 3)
- CITED2 (Cbp/p300 interacting transactivator with ED-rich tail 2)
- DKK3 (dickkopf Wnt signaling pathway inhibitor 3)
- EGFR (epidermal growth factor receptor)
- EIF5 (eukaryotic translation initiation factor 5)
- FAS (Fas cell surface death receptor)
- FEZ1 (fasciculation and elongation protein zeta 1)
- FZD7 (frizzled class receptor 7)
- GATM (glycine amidinotransferase)
- GPNMB (glycoprotein nmb)
- GUSBP11 (GUSB pseudogene 11)
- HLA-DQA1 (major histocompatibility complex, class II, DQ alpha 1)
- IFI44L (interferon induced protein 44 like)
- IGFBP5 (insulin like growth factor binding protein 5)
- IGL (immunoglobulin lambda locus)
- IGLL3P (immunoglobulin lambda like polypeptide 3, pseudogene)
- IGLV2-23 (immunoglobulin lambda variable 2-23)
- JCHAIN (joining chain of multimeric IgA and IgM)
- KRT15 (keratin 15)
- LPIN2 (lipin 2)
- MT1H (metallothionein 1H)
- MXI1 (MAX interactor 1, dimerization protein)
- NDC80 (NDC80 kinetochore complex component)
- NREP (neuronal regeneration related protein)
- PDGFA (platelet derived growth factor subunit A)
- PEX11A (peroxisomal biogenesis factor 11 alpha)
- PKIA (cAMP-dependent protein kinase inhibitor alpha)
- PTN (pleiotrophin)
- PTPRZ1 (protein tyrosine phosphatase receptor type Z1)
- RAB11FIP2 (RAB11 family interacting protein 2)
- RGS2 (regulator of G protein signaling 2)
- SLC5A3 (solute carrier family 5 member 3)
- SOCS2 (suppressor of cytokine signaling 2)
- SOX4 (SRY-box transcription factor 4)
- SPP1 (secreted phosphoprotein 1)
- SYBU (syntabulin)
- TGIF1 (TGFB induced factor homeobox 1)
- TRIB3 (tribbles pseudokinase 3)
- WDR26 (WD repeat domain 26)
- YKT6 (YKT6 vesicular SNARE protein)
